Organism: Homo sapiens
Source: Harmonizome dataset CM4AI KOLF21J CRISPRi Gene Perturbation Atlas
Set type: gene perturbation
Association: gene-gene perturbation associations by differential expression of gene A following perturbation of gene B
Measurement: gene expression by RNA-seq

Increased expression (296):
SLC26A9, OLIG1, OLIG3, SLC30A4, GPR26, MYCT1, CA6, BRINP3, CXCL1, TPSD1, GSG1, PTGER4, C9orf152, FETUB, EPHX4, KCNJ4, ALOX15, OR52A5, NANOS3, TMEM176A, MUC1, MGAM2, CELA3A, WNT3A, SH2D7,
DUSP10, GJB3, LRRC52, DLX4, DPPA3, PLK5, BTBD16, ST8SIA4, SCIN, PFKFB1, GPR78, RHOV, TSSK1B, AMPD1, MS4A12, ASCL5, KIF12, SGMS2, SGCA, CYP4A22, PNLDC1, NUDT18, DLL4, COPZ2, S100A2,
NPIPA8, CRYGS, LBX2, PRDM16, BMP5, PTGS1, ASGR2, SERTM1, LANCL3, SMIM47, KRT81, PLCZ1, OR6F1, MYZAP, TMPRSS5, OR1C1, ZNF441, MAGIX, GATA3, SLC22A8, PRDM7, PRDM6, SPI1, ADGRG7, TRPC7,
SPMIP3, ZNF593OS, H4C15, GREP1, RTL5, CCN6, ATP5MC3, H1-6, STING1, GIPC3, ROPN1L, NFASC, MS4A3, HNF1B, LTB, AMBP, IRF8, PCDHB13, PCDHA5, LOC390937, TCP11L2, MEP1A, NTRK2, FOXQ1, IL4I1,
KLRC2, ZACN, IL31RA, AMHR2, LRIT3, PMP22, WNT9B, GDF6, FMR1NB, TARM1, SASH3, MYOT, FAM186A, GDF10, TPTE, OVOL3, TACSTD2, SCG2, CDCP2, NACA2, NIPAL4, HLA-DMB, SLC11A1, NPHS2, CPA2,
CYS1, OPTC, RSPH10B, SERPINB3, SLC7A9, KLHL41, S100Z, CCDC154, GLYATL3, TMEM132D, KCNK2, CLIC5, OPRK1, NXNL1, SYNE3, TSLP, LMOD3, ALOXE3, RUMY3, RIPPLY2, COL9A2, FAIM2, FERMT3, IGIP, PRH2,
GPR68, PRTN3, DAW1, FGR, SPEF2, ITGA11, SYNPO, CCL15, KCNN4, MYADML2, EGR2, NTF4, KLK7, LMAN1L, CHRNA6, LHX2, ALAS2, SULT1C4, RERGL, NPAS4, ESAM, DEFB134, GJC2, ACE, MPZL2,
FGF18, EVI2A, ZMYND10, CIDEA, HSF4, CD8B, SNTN, ANGPTL7, ADAM21, LMX1B, PADI6, GREM1, ITGAD, TGM1, ZMYND12, SMPD1, ART1, ST18, C22orf31, CDH13, SNX31, NOXO1, LSMEM2, ANKRD37, STXBP1,
C19orf12, LECT2, ZDHHC11B, CTBS, COX7B, SH3BGR, UBE2L3, UBXN1, HPF1, ZDHHC13, MT1X, NISCH, PPM1N, LDAH, CENPX, FAM217B, TTN, EIF4A1, RNF144B, CABP1, SMOC1, LGSN, DUSP28, ITGB1BP2, SPMIP6,
PPP1R9B, TSHR, OR52A1, KLHL14, ZNF837, NUTM1, ADAM19, FAM133A, HEY1, APBB2, RTN3, TCF25, SPARCL1, UBE2G1, ANAPC1, NAB1, NDUFAF3, SNRPD3, DUSP12, ARSJ, SNX30, TYW1B, CD164, EFR3A, PHIP,
ADCY6, SLC35F2, COG6, SH3GLB2, CDC50B, KDR, RARA, GALNT8, KLHL2, DOCK8, ATP9A, CRYM, DVL1, TLE2, A1BG, ANKRD36B, RAB25, FAM20A, PPP1R13B, COXFA4, RNF182, CYCS, MUC4, FRAT2, SSR2,
MGAT1, HARBI1, ACSM6, RPL7, ST8SIA2, BRD10, SRRM3, BCORL1, IFI27L1, FXYD5, IL17RA, KIF22, TTLL4, SMARCA2, PLOD3, DNAJB11, NCR3LG1, PFAS, RNF187, EIF3E, DHX57

Decreased expression (123):
CFAP77 TCIRG1 PRR19 DSC3 CFAP58 MARCHF10 RSPO2 RHOBTB2 RECQL4 TMPRSS11D PLEKHD1 TMIGD3 MAMSTR ANGPTL4 NME5 ACADL TMEM229A CHRNB2 IKZF3 BMP1 PTPRN OR6A2 RLN1 LGALS7B USP50
HSD17B1 LMNTD2 H4C2 HSD17B8 TNS1-AS1 CIMAP2 KLK5 NAGPA H2BC26 KIFC3 WDR81 SYT3 GRAMD1C HAS2 PRRC2B WFDC10B GLB1L3 COX17 USP12 C12orf56 UBXN7 STARD10 TLN1 NDUFA2 ZNF169
SNTB2 GOLGA5 GALNT2 EDEM3 CEACAM1 C3orf49 ADGRB1 TGFB1I1 DUSP15 MOCOS ZNF841 VWC2 EVI2B ZSWIM1 SMIM10L2A VPS39 RPAP2 DNMT3A MTURN SEPTIN4 LDHD RND1 BBS12 PLP2 CCT6B
SMTNL2 SF3B4 RFX7 GATB ACOXL CDC14A LCK ZNF33B GIGYF1 PROS1 ATP2A2 TBC1D13 CRMP1 JADE1 DCAF17 SLC2A1 TTYH1 ACTC1 ZNF559 CD2AP FBXL5 SDC4 KCTD9 ZYG11A STPG4
UCKL1 CSNK1G1 CDX4 KIF11 CHRNA5 COL18A1 ZSCAN26 COL4A3 FZD4 MVP TDRKH ISYNA1 DEPDC1 RNF19A ZBTB18 PARD3 EPHX2 METRNL DAB1 DOCK7 FMN1 MATR3 TTC17

Gene list: POLK
polymerase (DNA directed) kappa. External and internal DNA-damaging agents continually threaten the integrity of genetic material in cells. Although a variety of repair mechanisms exist to remove the resulting lesions, some lesions escape repair and block the replication machinery. Members of the Y family of DNA polymerases, such as POLK, permit the continuity of the replication fork by allowing replication through such DNA lesions. Each Y family polymerase has a unique DNA-damage bypass and fidelity profile. POLK is specialized for the extension step of lesion bypass (summary by Lone et al., 2007 [PubMed 17317631]).[supplied by OMIM, Jan 2010] (NCBI Entrez Gene Database, 51426)
